Organism: Homo sapiens
Source: Harmonizome dataset LINCS L1000 CMAP Signatures of Differentially Expressed Genes for Small Molecules
Set type: small molecule perturbation
Association: gene-small molecule associations by differential expression of gene following small molecule perturbation
Measurement: gene expression by L1000 assay

Increased expression (49):
1060P11.3, ADA2, ARMCX1, ASS1, CD36, CEBPB, CLDN3, DLK1, FABP4, FADS1, FGFR1, FTH1, GALNT7, GLUL, GSE1, HBB, HERPUD1, HMGCR, HMGCS1, HMOX1, IGFBP2, IGL, INSIG1, KRT19, LCN2,
MAGEA3, MARCHF6, MSMO1, MTSS1, NMU, NPC1, NUPR1, PCK2, PPP1R3C, PTPRO, RARRES2, RGCC, RNASE1, SCD, SCG5, SLC27A6, SQLE, STAB1, TDO2, TMEM158, TPD52L1, TXNIP, VSIG4, ZNF331

Decreased expression (34):
- CXCL8 (C-X-C motif chemokine ligand 8)
- FOLR1 (folate receptor alpha)
- CDC42 (cell division cycle 42)
- S100A10 (S100 calcium binding protein A10)
- MOK (MOK protein kinase)
- TFPI (tissue factor pathway inhibitor)
- DDX10 (DEAD-box helicase 10)
- TOX3 (TOX high mobility group box family member 3)
- CST1 (cystatin SN)
- ALCAM (activated leukocyte cell adhesion molecule)
- TLCD3A (TLC domain containing 3A)
- CD59 (CD59 molecule (CD59 blood group))
- CD44 (CD44 molecule (IN blood group))
- NFKBIA (NFKB inhibitor alpha)
- KRT10 (keratin 10)
- STOM (stomatin)
- TGFBR2 (transforming growth factor beta receptor 2)
- UBE2S (ubiquitin conjugating enzyme E2 S)
- S100A6 (S100 calcium binding protein A6)
- ISG15 (ISG15 ubiquitin like modifier)
- RFX5 (regulatory factor X5)
- SYNCRIP (synaptotagmin binding cytoplasmic RNA interacting protein)
- TPM4 (tropomyosin 4)
- CALM1 (calmodulin 1)
- REEP5 (receptor accessory protein 5)
- CD69 (CD69 molecule)
- CIAPIN1 (cytokine induced apoptosis inhibitor 1)
- KRT7 (keratin 7)
- FGF2 (fibroblast growth factor 2)
- YWHAE (tyrosine 3-monooxygenase/tryptophan 5-monooxygenase activation protein epsilon)
- RGS4 (regulator of G protein signaling 4)
- XIST (X inactive specific transcript)
- G3BP1 (G3BP stress granule assembly factor 1)
- EIF5 (eukaryotic translation initiation factor 5)

Set: BRD-A06276885_N-Benzylnaltrindole hydrochloride_HA1E_6.0_h_10.0_um
